CPC015 HT29 6H-pha 665752-10.0
Homo sapiens, Enrichr library LINCS L1000 Chem Pert

Set type: genes differentially expressed after treatment with a drug or compound
Resource: https://clue.io/

Up-regulated or higher (63):
ABL1, ADCYAP1, ADH5, ADRB2, AIMP2, AKR1A1, ANKRD36BP2, ANXA11, APOE, ARHGAP28, ASMT, ATF4, ATP2B2, ATP6V1E1, BATF, C5, C6orf47, CA12, CASP10, CBFA2T2, CCL25, CDC14B, CDC40, CDK13, CDK2,
CFH, CIZ1, CLPX, CLTA, CR2, CRISP1, CTSE, DDX4, DICER1, DLGAP1, DLGAP4, DNAJC9, DPM2, DSG2, DTL, ELAVL1, EP400, FICD, FOXC2, FRZB, GNB5, GYG2, HDAC1, HDC, HLF,
HLTF, IL6ST, LILRB3, LOC220594, NALF2, NAXD, NOTCH1, NPRL3, RETREG2, SMC1A, ST8SIA3, UTP25, XPNPEP2

Down-regulated or lower (61):
PLEKHH3, CDX4, CYP2A7P1, COL4A3, EIF4A1, OR10J1, TBC1D1, OXSM, HBS1L, EID1, FAM124B, BAIAP3, ZWILCH, DICER1, IFT74, SULT1E1, MYO1F, ADH1C, COL6A1, ANGEL2, WSB2, NFIB, GAS2, IARS2, DTNA,
CHERP, TAFAZZIN, KLHL22, PRR5, TEAD3, PAGR1, NCKAP1, FCMR, PKLR, CEP135, IQCH, TMA16, COX7A2, CD55, CAMSAP1, REEP4, JMJD7, CD53, APOA1, HAVCR1, CCKBR, FAM234B, WNT7A, C6orf62, COL2A1,
NPEPL1, COX7B, ATG4A, NTRK2, XIST, ARPC5, CCDC81, PLCB3, MBNL1, CCKAR, SOX11
